Set: Lenalidomide (hemihydrate)_AN3 CA
Species: Homo sapiens
Database: Harmonizome dataset Tahoe Therapeutics Tahoe 100M Perturbation Atlas
Description: Lenalidomide (hemihydrate) perturbation in AN3 CA cell line (Tahoe Therapeutics)
Set type: drug perturbation
Association: gene-drug perturbation associations by differential expression of gene following drug perturbation
Measurement: gene expression by RNA-seq

Increased expression (100):
PDE4D, VIM, PDE10A, TSHZ2, GBE1, RPS6, LINGO2, PABPC1, MT2A, RPL23, ITGAV, MYOF, GSE1, SLC38A2, VEGFA, PHIP, FNDC3B, PHLDA1, ASPH, PRELID2, KMT2E, ANKRD17, EGFR, TRIO, PGK1,
EEF1A1, YEATS2, APLP2, RPL35A, ATP11A, SFPQ, HMGA1, PHF14, IMMP2L, ZNF638, ANKRD12, KTN1, PCBP2, GPC6, ITCH, SMARCC1, ECT2, ARHGAP21, EXOC6B, ATG10, TXNRD1, IGF2BP2, FNIP1, FBXL7, ZFHX3,
RAD51B, PTMS, ITPR2, PITPNC1, PTBP2, BBX, MYO9A, GPM6B, CBX3, RFX3, CDK19, POLR2B, RPS14, IGF2, RPS19, PRKAR1A, ZFP36L1, WWOX, TBX2, MIS18BP1, VMP1, BAZ1B, THOC2, BICD1, AGAP1,
C11orf58, YTHDC1, RABGAP1L, SLC6A8, DIS3L2, TBC1D5, HOXC10, FOXP1, PBX3, UBE3A, RPL37A, HNRNPM, PMEPA1, FAF2, PDK4, RNF150, MAP2K5, RPLP1, SLC2A3, NEDD4L, RIC1, RPS21, GPHN, CSNK1A1, COL1A2

Decreased expression (100):
PEG10, HSPA5, PRKG1, CADM2, TPK1, CANX, FGFR1, RLF, PTMA, HSP90AB1, QKI, HSP90B1, APBB2, MGP, B3GALT1, MEOX2, MEST, IGF2R, TMSB4X, HNRNPA2B1, GOLGA4, AFF4, RHEB, NFIA, ARL6IP1,
KDM5B, LDHA, MED13L, IFRD1, HDLBP, HMGB1, ACSL4, NPM1, TULP4, HIF1A, KMT2C, AP3B1, CALD1, ZEB1, APP, CALR, MXI1, VDAC1, KAZN, SOD2, NFIB, RPS24, COTL1, SKP1, RAB7A,
SYNE2, HNRNPK, EIF3A, KAT6A, TPM4, NOP58, RPS2, SCD, ZNF292, NCOA1, TPT1, DENND4C, NAP1L1, SSBP2, CSDE1, NPR2, DDX39B, IRF2BP2, YBX1, ASAP1, FGFR2, IER3, SEC31A, SFTPA2, ABI1,
ELOVL5, CD55, RSL1D1, LPP, PTK2, G3BP2, ATP8A1, REV3L, DEK, AHNAK, KDM3A, PHF3, DUSP6, RFX7, SPAG9, TANC1, KIRREL1, TPST1, ATRX, DYNC1H1, DNAJC3, SRP14, FN1, CAMK2D, BCOR
